Set: Palmatine (chloride)_Panc 03.27
Species: Homo sapiens
Database: Harmonizome dataset Tahoe Therapeutics Tahoe 100M Perturbation Atlas
Description: Palmatine (chloride) perturbation in Panc 03.27 cell line (Tahoe Therapeutics)
Set type: drug perturbation
Association: gene-drug perturbation associations by differential expression of gene following drug perturbation
Measurement: gene expression by RNA-seq

Increased expression (100):
LMO7, AHNAK, INTS6, CANX, ANXA2, HNRNPA2B1, SQSTM1, RUNX1, KRT19, EFNA5, PARP14, SIPA1L1, APLP2, SVIL, FN1, RNF213, LPP, ABTB2, CD44, DDX5, SEPTIN9, EIF2AK2, ZSWIM6, HSP90AB1, HSPA5,
ASPH, SMAD3, CTNNA1, INPP4B, ZBTB20, ITGB1, SP100, PLOD2, ETV6, YWHAZ, PGK1, CTBP2, MX1, RAD51B, TRIO, MX2, AEBP2, NHS, RIGI, HSP90AA1, NRP1, SPTBN1, LAMA4, TM4SF1, TPT1,
PTK2, DCBLD2, EMP1, SH3KBP1, EXT1, STAT1, HERC4, SLC12A2, EXOC4, CD55, SMURF2, SMOC1, CHD4, KLF5, OGA, HNRNPU, DDX60, EFNB2, BZW1, SPTAN1, ARID1B, NABP1, THSD4, HMGA2, HOMER1,
TBL1XR1, KRT18, TRAPPC9, H1-0, LITAF, RIMKLB, FUT8, AGAP1, FHIT, ENO1, DOCK1, PLSCR1, SKAP2, TBC1D5, SPATS2L, HNRNPH1, DSPP, HDLBP, IFI44L, SYNE2, MPRIP, SHANK2, TCF7L2, ACTN4, FNDC3B

Decreased expression (100):
- GAPDH (glyceraldehyde-3-phosphate dehydrogenase)
- TMSB10 (thymosin beta 10)
- POTEF (POTE ankyrin domain family member F)
- RPS6 (ribosomal protein S6)
- NDRG1 (N-myc downstream regulated 1)
- GPRC5A (G protein-coupled receptor class C group 5 member A)
- UGCG (UDP-glucose ceramide glucosyltransferase)
- TMSB4X (thymosin beta 4 X-linked)
- RPL35A (ribosomal protein L35a)
- MUC4 (mucin 4, cell surface associated)
- HMGA1 (high mobility group AT-hook 1)
- GOLGA4 (golgin A4)
- RPS19 (ribosomal protein S19)
- PRRC2C (proline rich coiled-coil 2C)
- PABPC1 (poly(A) binding protein cytoplasmic 1)
- MYO6 (myosin VI)
- FAM3C (FAM3 metabolism regulating signaling molecule C)
- LAMB3 (laminin subunit beta 3)
- EIF1 (eukaryotic translation initiation factor 1)
- CCNL1 (cyclin L1)
- RIOK3 (RIO kinase 3)
- TMF1 (TATA element modulatory factor 1)
- FOSL1 (FOS like 1, AP-1 transcription factor subunit)
- RPS12 (ribosomal protein S12)
- RPL5 (ribosomal protein L5)
- RPS23 (ribosomal protein S23)
- ERRFI1 (ERBB receptor feedback inhibitor 1)
- RPL21 (ribosomal protein L21)
- ACTG1 (actin gamma 1)
- PPDPF (pancreatic progenitor cell differentiation and proliferation factor)
- NPM1 (nucleophosmin 1)
- LOC112694756 (uncharaterized LOC112694756)
- FTH1 (ferritin heavy chain 1)
- RBM25 (RNA binding motif protein 25)
- KRT7 (keratin 7)
- RTN4 (reticulon 4)
- EGR1 (early growth response 1)
- RPL37A (ribosomal protein L37a)
- AKAP9 (A-kinase anchoring protein 9)
- CDCP1 (CUB domain containing protein 1)
- DSG2 (desmoglein 2)
- RPS14 (ribosomal protein S14)
- TAPBP (TAP binding protein)
- VEGFA (vascular endothelial growth factor A)
- ARHGAP29 (Rho GTPase activating protein 29)
- WWC1 (WW and C2 domain containing 1)
- RPL32 (ribosomal protein L32)
- DIAPH3 (diaphanous related formin 3)
- NCEH1 (neutral cholesterol ester hydrolase 1)
- RPL31 (ribosomal protein L31)
- B2M (beta-2-microglobulin)
- KTN1 (kinectin 1)
- BRD4 (bromodomain containing 4)
- IGFBP3 (insulin like growth factor binding protein 3)
- PLAT (plasminogen activator, tissue type)
- NEK7 (NIMA related kinase 7)
- ADGRF1 (adhesion G protein-coupled receptor F1)
- RB1CC1 (RB1 inducible coiled-coil 1)
- RPL15 (ribosomal protein L15)
- RPL23 (ribosomal protein L23)
- RPS3 (ribosomal protein S3)
- RPS17 (ribosomal protein S17)
- PNN (pinin, desmosome associated protein)
- LAMC2 (laminin subunit gamma 2)
- THBS1 (thrombospondin 1)
- WDR45B (WD repeat domain 45B)
- RACK1 (receptor for activated C kinase 1)
- SMC5 (structural maintenance of chromosomes 5)
- CNBP (CCHC-type zinc finger nucleic acid binding protein)
- SREK1 (splicing regulatory glutamic acid and lysine rich protein 1)
- LY6E (lymphocyte antigen 6 family member E)
- ARRDC3 (arrestin domain containing 3)
- FTL (ferritin light chain)
- C6orf132 (chromosome 6 open reading frame 132)
- PAN3 (poly(A) specific ribonuclease subunit PAN3)
- PARD6B (par-6 family cell polarity regulator beta)
- OPTN (optineurin)
- RPS13 (ribosomal protein S13)
- PICALM (phosphatidylinositol binding clathrin assembly protein)
- RPS15 (ribosomal protein S15)
- PIK3C2A (phosphatidylinositol-4-phosphate 3-kinase catalytic subunit type 2 alpha)
- BAZ2A (bromodomain adjacent to zinc finger domain 2A)
- RPL19 (ribosomal protein L19)
- RPS24 (ribosomal protein S24)
- PTEN (phosphatase and tensin homolog)
- ATP5F1B (ATP synthase F1 subunit beta)
- RPL8 (ribosomal protein L8)
- UBA52 (ubiquitin A-52 residue ribosomal protein fusion product 1)
- DUSP5 (dual specificity phosphatase 5)
- BOD1L1 (biorientation of chromosomes in cell division 1 like 1)
- MIS18BP1 (MIS18 binding protein 1)
- KMT2E (lysine methyltransferase 2E (inactive))
- MINDY2 (MINDY lysine 48 deubiquitinase 2)
- MBNL2 (muscleblind like splicing regulator 2)
- TNIP1 (TNFAIP3 interacting protein 1)
- DNAJC3 (DnaJ heat shock protein family (Hsp40) member C3)
- RPS2 (ribosomal protein S2)
- ZDHHC20 (zDHHC palmitoyltransferase 20)
- FHIP1A (FHF complex subunit HOOK interacting protein 1A)
- TNFRSF21 (TNF receptor superfamily member 21)
